# CPC007 A375 24H-emetine hydrochloride-10.0

Organism: Homo sapiens
Source: Enrichr library LINCS L1000 Chem Pert
Set type: genes differentially expressed after treatment with a drug or compound
Resource: https://clue.io/

Up-regulated or higher (118):
- ABCA5 (ATP binding cassette subfamily A member 5)
- ABCA6 (ATP binding cassette subfamily A member 6)
- ADGRG1 (adhesion G protein-coupled receptor G1)
- AFAP1 (actin filament associated protein 1)
- AK2 (adenylate kinase 2)
- AMDHD2 (amidohydrolase domain containing 2)
- ANKRD10 (ankyrin repeat domain 10)
- AOC4P (amine oxidase copper containing 4, pseudogene)
- AP2S1 (adaptor related protein complex 2 subunit sigma 1)
- APOC1 (apolipoprotein C1)
- AQP1 (aquaporin 1 (Colton blood group))
- ARID5B (AT-rich interaction domain 5B)
- ARL2BP (ARF like GTPase 2 binding protein)
- ART1 (ADP-ribosyltransferase 1)
- ATOSB (atos homolog B)
- ATXN10 (ataxin 10)
- BAIAP2 (BAR/IMD domain containing adaptor protein 2)
- C11orf71 (chromosome 11 open reading frame 71)
- C6orf62 (chromosome 6 open reading frame 62)
- CA14 (carbonic anhydrase 14)
- CACNG5 (calcium voltage-gated channel auxiliary subunit gamma 5)
- CCDC22 (CCC complex scaffolding subunit CCDC22)
- CCDC59 (coiled-coil domain containing 59)
- CCL25 (C-C motif chemokine ligand 25)
- CCND2 (cyclin D2)
- CCR2 (C-C motif chemokine receptor 2)
- CD47 (CD47 molecule)
- CDC20 (cell division cycle 20)
- CENPF (centromere protein F)
- CEP104 (centrosomal protein 104)
- CERS4 (ceramide synthase 4)
- CHD8 (chromodomain helicase DNA binding protein 8)
- CHMP4A (charged multivesicular body protein 4A)
- CKB (creatine kinase B)
- CLN5 (CLN5 lysosomal BMP synthase)
- CLTB (clathrin light chain B)
- COL1A1 (collagen type I alpha 1 chain)
- COPZ2 (coat protein complex I subunit zeta 2)
- CSNK2A1 (casein kinase 2 alpha 1)
- CST8 (cystatin 8)
- CXCR3 (C-X-C motif chemokine receptor 3)
- DDX28 (DEAD-box helicase 28)
- DHRS7 (dehydrogenase/reductase 7)
- DNAAF2 (dynein axonemal assembly factor 2)
- DUSP3 (dual specificity phosphatase 3)
- DYRK3 (dual specificity tyrosine phosphorylation regulated kinase 3)
- DYSF (dysferlin)
- ECH1 (enoyl-CoA hydratase 1)
- EGF (epidermal growth factor)
- EI24 (EI24 autophagy associated transmembrane protein)
- ELF5 (E74 like ETS transcription factor 5)
- EN2 (engrailed homeobox 2)
- EPB41L2 (erythrocyte membrane protein band 4.1 like 2)
- FAM174C (family with sequence similarity 174 member C)
- FMO2 (flavin containing dimethylaniline monoxygenase 2)
- FRY (FRY microtubule binding protein)
- GABRA4 (gamma-aminobutyric acid type A receptor subunit alpha4)
- GALNT1 (polypeptide N-acetylgalactosaminyltransferase 1)
- GIN1 (gypsy retrotransposon integrase 1)
- GLO1 (glyoxalase I)
- GMCL1 (germ cell-less 1, spermatogenesis associated)
- GRM5 (glutamate metabotropic receptor 5)
- GSDMB (gasdermin B)
- GUF1 (GTP binding elongation factor GUF1)
- H2BC4 (H2B clustered histone 4)
- HEMK1 (HemK methyltransferase 1, mitochondrial release factors N(5)-glutamine)
- HFE (homeostatic iron regulator)
- HNF4G (hepatocyte nuclear factor 4 gamma)
- HNRNPH2 (heterogeneous nuclear ribonucleoprotein H2)
- HTATSF1 (HIV-1 Tat specific factor 1)
- ITCH (itchy E3 ubiquitin protein ligase)
- ITGB5 (integrin subunit beta 5)
- ITIH4 (inter-alpha-trypsin inhibitor heavy chain 4)
- ITPKA (inositol-trisphosphate 3-kinase A)
- ITPR1 (inositol 1,4,5-trisphosphate receptor type 1)
- JPT2 (Jupiter microtubule associated homolog 2)
- KCNF1 (potassium voltage-gated channel modifier subfamily F member 1)
- KCNK1 (potassium two pore domain channel subfamily K member 1)
- KDM4B (lysine demethylase 4B)
- LAP3 (leucine aminopeptidase 3)
- LILRB3 (leukocyte immunoglobulin like receptor B3)
- LOC100505650
- LOXL3 (lysyl oxidase like 3)
- MOCS2 (molybdenum cofactor synthesis 2)
- NABP1 (nucleic acid binding protein 1)
- NARS2 (asparaginyl-tRNA synthetase 2, mitochondrial)
- NPM1 (nucleophosmin 1)
- NPTN (neuroplastin)
- ODR4 (odr-4 GPCR localization factor homolog)
- PANX1 (pannexin 1)
- PEX1 (peroxisomal biogenesis factor 1)
- POLR1C (RNA polymerase I and III subunit C)
- PRCP (prolylcarboxypeptidase)
- PROS1 (protein S)
- PWP1 (PWP1 homolog, endonuclein)
- RAB3GAP2 (RAB3 GTPase activating non-catalytic protein subunit 2)
- RAD50 (RAD50 double strand break repair protein)
- REG1CP (regenerating family member 1 gamma, pseudogene)
- RHOV (ras homolog family member V)
- SEC23A (SEC23 homolog A, COPII component)
- SHTN1 (shootin 1)
- SLC35A1 (solute carrier family 35 member A1)
- SNRPD1 (small nuclear ribonucleoprotein D1 polypeptide)
- SPEN (spen family transcriptional repressor)
- ST8SIA3 (ST8 alpha-N-acetyl-neuraminide alpha-2,8-sialyltransferase 3)
- SYK (spleen associated tyrosine kinase)
- TAF1A (TATA-box binding protein associated factor, RNA polymerase I subunit A)
- TCF3 (transcription factor 3)
- TCP10L (t-complex 10 like)
- UBE2C (ubiquitin conjugating enzyme E2 C)
- UTP14A (UTP14A small subunit processome component)
- VAPB (VAMP associated protein B and C)
- XBP1 (X-box binding protein 1)
- XPO7 (exportin 7)
- ZNF821 (zinc finger protein 821)
- ZNF83 (zinc finger protein 83)
- ZNF862 (zinc finger protein 862)
- ZZEF1 (zinc finger ZZ-type and EF-hand domain containing 1)

Down-regulated or lower (165):
AAGAB, ABCC5, ABCD1, ACAA1, ACSBG1, ADAMTS2, ADAMTS6, ADH5, ADO, AGGF1, AKAP10, AKR1C1, AKT1, ALDH8A1, ANXA9, AP3S2, APC2, APPBP2, AQP7, ARAP2, ARHGAP25, ARHGAP33, ASPN, ATF5, ATF7IP,
ATP6V1D, ATXN7L1, BMP1, C1orf56, C2, CACNA1I, CACNA1S, CALM3, CALR, CASK, CASKIN2, CASP7, CCDC92, CCN1, CD247, CD86, CDC42EP4, CDKN2A, CDKN2D, CENPC, CEP135, CHD3, CHP2, CHRNG, CHST3,
CLTCL1, CNTNAP1, COL10A1, COL11A1, COL16A1, COL19A1, COL4A3, COMMD8, COPB2, CPA2, CRB1, CRISP3, CRK, CRYBB1, CSF2RA, CSGALNACT2, CSTF1, CTAGE11P, CYP1A1, DBI, DBP, DCAF15, DCK, DGCR8, DIO3,
DLD, DNAJB1, DNAJC7, DSP, DTL, EBP, EDA, EIF5A, ELK4, EML3, EPS8L1, ETHE1, EZR, FAM135A, FAM174B, FH, FIS1, FKBP1A, FLJ11292, FN1, FPGT, FRMPD4, GABRR2, GHR, GJB5,
GLOD4, GML, GNAQ, GTF2A2, GTF2I, GTF3A, GUCY1A2, GUSBP11, H2BC8, HBB, HLA-DRB6, ID2, IFNA14, IFT122, IL17RC, INO80B, INPP1, KCND3, KIT, KPLCE, LINC00574, LINC00652, LINC01565, LOC100170939, MACF1,
MELK, METTL4, MIR9-1HG, MRPL12, MYO10, NMRK1, NOC2L, NPRL3, NRXN2, OXCT1, PAPPA2, PEBP1, POP4, POU4F3, PPP1R13B, PPP1R16B, PRR5, PTBP2, PTK2, PTPRC, PUF60, RAB27A, RADX, RETREG2, RPAP1,
RPL23AP7, RPL39L, RRP8, RUVBL1, SCP2, SHC1, SMARCA4, SNHG20, SRC, STAT5B, SUGCT, TEDC2, TENT4A, TRIM2, WASHC3
